Organism: Homo sapiens
Source: Harmonizome dataset LINCS L1000 CMAP Signatures of Differentially Expressed Genes for Small Molecules
Set type: small molecule perturbation
Association: gene-small molecule associations by differential expression of gene following small molecule perturbation
Measurement: gene expression by L1000 assay

Increased expression (77):
1060P11.3 ABLIM3 ACSL1 AKAP12 APOLD1 AQP3 ASS1 BCL6 BGN C1orf116 CALD1 CDH3 CEBPD CES2 CFD CFH CRYBG1 CYP4B1 DDIT4 DDR1 DEPP1 DPP4 DUSP1 EMP2 EPN2
FGFR4 FKBP5 FXYD6 GADD45A GADD45B GLRX HLA-DQA1 HLA-DQB1 ITGA3 KAT6B KCNJ16 KRT14 MAOA MAPT MSLN NEBL NEDD9 NFIB NFKBIA NNMT NOL3 NOX4 PDK4 PDLIM1 PECAM1
PER1 PPL PXDC1 RETREG1 RGS1 RGS2 RGS5 RHOB S100A8 SERPINB5 SERPINE1 SIK1 SLC1A1 SLC38A1 SNX7 SYBU TACC2 TCIM TFPI TNFAIP3 TRIM22 TSC22D3 XIST ZBTB16 ZFP36
ZHX2 ZIC1

Decreased expression (71):
- RPA3 (replication protein A3)
- STAB1 (stabilin 1)
- HMOX1 (heme oxygenase 1)
- EREG (epiregulin)
- WT1 (WT1 transcription factor)
- PPIF (peptidylprolyl isomerase F)
- DUSP14 (dual specificity phosphatase 14)
- HES1 (hes family bHLH transcription factor 1)
- HNMT (histamine N-methyltransferase)
- ALDH1A2 (aldehyde dehydrogenase 1 family member A2)
- RALB (RAS like proto-oncogene B)
- LPAR1 (lysophosphatidic acid receptor 1)
- FZD7 (frizzled class receptor 7)
- SYT1 (synaptotagmin 1)
- CLU (clusterin)
- STT3A (STT3 oligosaccharyltransferase complex catalytic subunit A)
- ID1 (inhibitor of DNA binding 1)
- SCGB2A1 (secretoglobin family 2A member 1)
- SYNJ2 (synaptojanin 2)
- LTF (lactotransferrin)
- HOXB7 (homeobox B7)
- SRC (SRC proto-oncogene, non-receptor tyrosine kinase)
- DDX3Y (DEAD-box helicase 3 Y-linked)
- PRPS2 (phosphoribosyl pyrophosphate synthetase 2)
- PRNP (prion protein (Kanno blood group))
- FLRT2 (fibronectin leucine rich transmembrane protein 2)
- NR2F2 (nuclear receptor subfamily 2 group F member 2)
- CYBA (cytochrome b-245 alpha chain)
- ZNF586 (zinc finger protein 586)
- ID4 (inhibitor of DNA binding 4)
- SNAP25 (synaptosome associated protein 25)
- H1-0 (H1.0 linker histone)
- RAPGEF2 (Rap guanine nucleotide exchange factor 2)
- TFF3 (trefoil factor 3)
- PHLDA1 (pleckstrin homology like domain family A member 1)
- PROM1 (prominin 1)
- RPL37A (ribosomal protein L37a)
- COCH (cochlin)
- SCGB1D2 (secretoglobin family 1D member 2)
- NLRP2 (NLR family pyrin domain containing 2)
- IGFBP3 (insulin like growth factor binding protein 3)
- MMP12 (matrix metallopeptidase 12)
- REEP5 (receptor accessory protein 5)
- TLE1 (TLE family member 1, transcriptional corepressor)
- TOX3 (TOX high mobility group box family member 3)
- HOXB6 (homeobox B6)
- CCL2 (C-C motif chemokine ligand 2)
- DOCK10 (dedicator of cytokinesis 10)
- CBR3 (carbonyl reductase 3)
- RELB (RELB proto-oncogene, NF-kB subunit)
- MITF (melanocyte inducing transcription factor)
- NR4A3 (nuclear receptor subfamily 4 group A member 3)
- CA1 (carbonic anhydrase 1)
- ID2 (inhibitor of DNA binding 2)
- BAD (BCL2 associated agonist of cell death)
- PXMP2 (peroxisomal membrane protein 2)
- MBNL2 (muscleblind like splicing regulator 2)
- TPBG (trophoblast glycoprotein)
- CXCL12 (C-X-C motif chemokine ligand 12)
- NTRK2 (neurotrophic receptor tyrosine kinase 2)
- CYP1B1 (cytochrome P450 family 1 subfamily B member 1)
- LMO2 (LIM domain only 2)
- FOSL1 (FOS like 1, AP-1 transcription factor subunit)
- LAPTM4B (lysosomal protein transmembrane 4 beta)
- ENC1 (ectodermal-neural cortex 1)
- DEFB1 (defensin beta 1)
- IER3 (immediate early response 3)
- CLTC (clathrin heavy chain)
- CCL8 (C-C motif chemokine ligand 8)
- PENK (proenkephalin)
- HSPA1A (heat shock protein family A (Hsp70) member 1A)

Set: BRD-A17448384_beclomethasone_A549_6.0_h_10.0_um
